Organism: Homo sapiens
Source: Harmonizome dataset Tahoe Therapeutics Tahoe 100M Perturbation Atlas
Set type: drug perturbation
Association: gene-drug perturbation associations by differential expression of gene following drug perturbation
Measurement: gene expression by RNA-seq

Increased expression (29):
AKAP12, GBE1, EFNA5, MYO1E, SERPINE1, PKM, ANXA2, DSCAM, NDRG1, CD55, B2M, VIM, AHNAK, AKAP13, GOLGA4, HSPA5, TPT1, TRIO, HSP90B1, CDC42BPA, ASPH, RPS6, MMAB, MT2A, FN1,
PABPC1, PDE4D, NALF1, LAMA4

Decreased expression (22):
PTMA, GAPDH, JMJD1C, RPS16, SNX9, LMO7, COL6A3, NAV2, MACF1, PSD3, LIMS1, DPP10, NKD1, FNDC3B, PDE3A, INHBA, TMSB10, MAML3, ROBO2, PITPNC1, TXNRD1, RPS8

Gene set: Saquinavir_NCI-H596
Saquinavir perturbation in NCI-H596 cell line (Tahoe Therapeutics)
